Gene list: Isopropanol
Species: Homo sapiens
Database: Enrichr library LINCS L1000 Chem Pert Consensus Sigs
Set type: genes differentially expressed after treatment with a drug or compound
Resource: https://maayanlab.cloud/sigcom-lincs/#/Download

Up-regulated or higher (244):
SPINK1 COL4A6 GALC EPS8 MET HLX SLC24A3 PEX11A HOXA10 ADARB1 DMD CTSH ITGB4 SELENOP FOXN3 NID1 DMXL2 CX3CR1 CEBPB PTGDR2 PTH2R ZNF146 KRT16 ITM2A AKR1C3
NRN1 RNASE2 ANPEP FLRT2 PAX6 CXCL11 GALNT2 POLR2I CPM CHST2 DDX42 APOD MAMLD1 COL15A1 CYP26B1 DLK1 IGF1 SLC16A6 VEGFA KRT14 DLX2 PSTPIP2 GSTM3 FCER1G PTP4A1
DLD MAVS GCG TSPYL5 NINJ1 FXYD3 GABRE FCGBP MAGEA3 REG1A NAA15 LGR5 PDZRN3 ASAP2 CRYAB PLP1 NFIB CYP1B1 TXNIP BCAS1 ASPA ZIC1 CRH SLC7A5 TFF1
SLC6A8 PRSS12 MT1X CCNB1 GNG5 GOLGA8A RAB40B FCER1A CDKN1B GLG1 FASTKD5 SEMA6A XK DNAJA3 THOC2 POSTN PPFIA4 MAGEA6 PMP22 GALNT11 SOX9 MSX1 VANGL1 PTHLH KIF23
MMP28 CLC CA4 OLFML2A GABRP SLC39A14 PPP2R5E LIMK2 SAP30 ST6GALNAC2 ZNF302 PLAAT4 LGALS2 STARD13 CCR1 RELB PPM1D RNF146 SFRP1 UGT2B17 LMO3 TENT5A HEATR6 ACTG2 TIAM1
SLC27A2 PLEKHB1 TMEM230 TMEM258 SLC39A6 REV3L AZU1 CD14 ECI1 RIMS3 PDPK1 CHTOP FNDC3B WT1 UQCR10 KCNK5 ADAMTS5 OXA1L PCSK1 CA2 ITGA6 TLE1 ACE2 CAPN6 VLDLR
RRS1 SLC39A4 NBPF10 S100A6 CCNF CLEC2B ATAD2 P4HB TPH1 SECTM1 PRAME AKAP1 SPOCK1 ACTB GBP1 NTRK2 VDAC1 RET KRT17 KMT5B DKK1 STAG2 TCN1 SSBP2 ALDH1A3
SIDT2 S100P ITGB1BP1 SYNJ1 CBX1 CA12 PLPP1 CDKN2C PLAAT3 DUOX2 CKB GOLGA8H S100B CHGB COL21A1 CXCL10 SLC26A2 MAF MATN2 GATA2 CLCA1 EEF1A2 SERPINA1 LTBP3 KLF5
AHNAK2 CCDC86 KIF20A FYB1 ZNF536 RARRES1 POLG2 COL4A5 GANAB E2F8 SOS1 C3 TYMS GPI TFPI2 GRIA2 ITPRID2 NHLH2 PDE8B NRIP1 CEBPA RPS6KA5 IRS1 IMPA2 ESF1
VTCN1 CD36 PADI2 RHOBTB3 NPY1R CXCL3 CHD4 FLNA TCFL5 GPER1 HNMT SCGB2A1 LPCAT1 TLR4 OSR2 OLFM4 ALDH18A1 RAD51C ACKR3

Down-regulated or lower (246):
SOD3, LDB2, RAMP2, RBM47, CLIC5, CD40, ANXA1, F12, TSG101, HLA-DQA1, TMEM9B, HOPX, BCL2L1, SLC17A9, SDCBP, ALDH3A1, APBB2, MSMO1, HTATIP2, CCN2, LY9, SC5D, SMAGP, KLK8, CDC42,
SERPINB1, ZNF589, ANKRD28, CH25H, COL10A1, EMP1, IGFBP4, CKS2, IRF8, HSD11B1, TXNDC9, TUBA1A, MRPS2, PRRC2A, RARRES2, DHTKD1, SPRR3, APOC1, NBL1, DUSP5, UGP2, CD52, ATP6V1D, MAT2B, BCL11A,
KRT13, REEP5, LYPD1, MGLL, HERC6, PRR36, UCHL1, PKIG, ITM2C, DNAJB4, MLF1, ADGRL4, KRT18, PLVAP, SLC35F2, CYP51A1, PAPSS2, TSPAN14, UBXN6, SUPV3L1, EPHA3, HECA, PIK3C2A, LEPR, ZBTB20,
P4HTM, DNASE1L3, CSRP2, TM4SF1, IFT57, FSTL1, PDE2A, LSP1, MDFIC, CD48, LY86, BANK1, FCN3, NR4A1, JAM3, IKZF1, ARHGAP29, JCHAIN, NLRP2, SPON1, PDCD10, ITGA10, ATP10D, SEMA3A, HMGCS1,
TCIM, CEP57, ADGRG2, BID, TCL1A, TRIM14, ST6GAL1, SLC12A2, SCGB1A1, IFI27, ADGRF5, STK17A, TSPAN13, C9, GAL, IGF2BP3, RGCC, TRIM22, MRPS10, HSPB8, KLF2, SRGN, CES1, PCOLCE, SMYD2,
CDK17, ANXA3, FMO3, CNN3, ARG1, SINHCAF, ARPC2, MAP2, JAM2, CD81, TMEM100, NFATC4, SWAP70, CXCL8, BST2, CYCS, SLC1A1, FCGR2B, GNG11, CAVIN3, VAT1, GATM, EPN2, DPYSL3, TMEM204,
TMEM41B, IDI1, PLAC8, PTGIS, FABP7, SERPINB9, FIS1, RHCG, PPM1A, TFPI, LBH, FOXF1, TGM2, RAB3B, FILIP1L, GNMT, TCF21, BAAT, CFH, KLK10, TXN, DCN, BASP1, OSBPL10, ADGRL2,
SPRY4, PPP1R3C, EYA1, LRRC15, MREG, SORL1, HSD17B12, FXYD6, BICC1, ROBO1, SGCE, RRP8, TBP, PAX5, CDC42SE1, IL7R, CD200, RAPGEF5, COMMD8, TSPAN12, OPN3, CISD1, BSPRY, E2F2, PFKP,
CD53, CTNNAL1, SIGLEC15, CCN1, TNC, KIAA0753, ARAP2, ATF3, FOSB, THBS2, SCEL, TDO2, RND3, GSTP1, CYP2A6, MAFF, RCN1, PRPF4, CAPG, WDTC1, SPRY1, CCL21, STK10, UBE2E1, EIF5,
UGCG, FGFR1, ZSCAN18, EZR, DYNLT1, RRAS2, CD79A, YPEL5, CD55, TMPRSS11E, ELK3, DIPK1A, TSPAN8, TACSTD2, AREG, ENG, CRYBG1, GREM1, ADH5, CHN1, MTG1
